Set: fusaric acid-1308
Species: Homo sapiens
Database: Harmonizome dataset CMAP Signatures of Differentially Expressed Genes for Small Molecules
Set type: small molecule perturbation
Association: gene-small molecule associations by differential expression of gene following small molecule perturbation
Measurement: gene expression by microarray

Increased expression (99):
- IGL (immunoglobulin lambda locus)
- DFFB (DNA fragmentation factor subunit beta)
- PLCD1 (phospholipase C delta 1)
- EDC3 (enhancer of mRNA decapping 3)
- YY2 (YY2 transcription factor)
- EPHB2 (EPH receptor B2)
- PTGES2 (prostaglandin E synthase 2)
- EIF5B (eukaryotic translation initiation factor 5B)
- STXBP6 (syntaxin binding protein 6)
- PGPEP1 (pyroglutamyl-peptidase I)
- AQP1 (aquaporin 1 (Colton blood group))
- CYP27B1 (cytochrome P450 family 27 subfamily B member 1)
- SDC2 (syndecan 2)
- NFKBIL1 (NFKB inhibitor like 1)
- TMT1A (thiol methyltransferase 1A)
- AFG2B (AAA ATPase AFG2B)
- PLA2G15 (phospholipase A2 group XV)
- VPS13D (vacuolar protein sorting 13 homolog D)
- WDR62 (WD repeat domain 62)
- CTSH (cathepsin H)
- FASTK (Fas activated serine/threonine kinase)
- MAP2K7 (mitogen-activated protein kinase kinase 7)
- LRRC23 (leucine rich repeat containing 23)
- ELL2 (elongation factor for RNA polymerase II 2)
- TRIP11 (thyroid hormone receptor interactor 11)
- NOP16 (NOP16 nucleolar protein)
- KCNQ2 (potassium voltage-gated channel subfamily Q member 2)
- NLK (nemo like kinase)
- CD58 (CD58 molecule)
- SAPCD1 (suppressor APC domain containing 1)
- NLRP1 (NLR family pyrin domain containing 1)
- PPM1H (protein phosphatase, Mg2+/Mn2+ dependent 1H)
- COQ7 (coenzyme Q7, hydroxylase)
- KRT86 (keratin 86)
- WDTC1 (WD and tetratricopeptide repeats 1)
- LAIR2 (leukocyte associated immunoglobulin like receptor 2)
- XIAP (X-linked inhibitor of apoptosis)
- LILRB3 (leukocyte immunoglobulin like receptor B3)
- PBXIP1 (PBX homeobox interacting protein 1)
- EXT1 (exostosin glycosyltransferase 1)
- WASL (WASP like actin nucleation promoting factor)
- SLC30A5 (solute carrier family 30 member 5)
- STAP1 (signal transducing adaptor family member 1)
- CCDC9 (coiled-coil domain containing 9)
- ZFHX4 (zinc finger homeobox 4)
- PLCG1 (phospholipase C gamma 1)
- FNTB (farnesyltransferase, CAAX box, subunit beta)
- SIGLEC7 (sialic acid binding Ig like lectin 7)
- ABHD6 (abhydrolase domain containing 6, acylglycerol lipase)
- EMILIN2 (elastin microfibril interfacer 2)
- ANKRD12 (ankyrin repeat domain 12)
- PYGB (glycogen phosphorylase B)
- RPL23AP32 (ribosomal protein L23a pseudogene 32)
- CAPN2 (calpain 2)
- ATP6V1C1 (ATPase H+ transporting V1 subunit C1)
- IBTK (inhibitor of Bruton tyrosine kinase)
- OGFR (opioid growth factor receptor)
- KMO (kynurenine 3-monooxygenase)
- MRTFB (myocardin related transcription factor B)
- PLCB4 (phospholipase C beta 4)
- MAP4 (microtubule associated protein 4)
- S1PR4 (sphingosine-1-phosphate receptor 4)
- PHLDA1 (pleckstrin homology like domain family A member 1)
- CACNB1 (calcium voltage-gated channel auxiliary subunit beta 1)
- BIN1 (bridging integrator 1)
- SEMA3F (semaphorin 3F)
- CYP3A4 (cytochrome P450 family 3 subfamily A member 4)
- NT5DC3 (5'-nucleotidase domain containing 3)
- GNG7 (G protein subunit gamma 7)
- TMC7 (transmembrane channel like 7)
- NDE1 (nudE neurodevelopment protein 1)
- IGF2BP2 (insulin like growth factor 2 mRNA binding protein 2)
- YIPF4 (Yip1 domain family member 4)
- TMEM120B (transmembrane protein 120B)
- DNAJB12 (DnaJ heat shock protein family (Hsp40) member B12)
- PLK4 (polo like kinase 4)
- SLC12A8 (solute carrier family 12 member 8)
- CPSF4 (cleavage and polyadenylation specific factor 4)
- MINDY3 (MINDY lysine 48 deubiquitinase 3)
- ZNF609 (zinc finger protein 609)
- VAMP2 (vesicle associated membrane protein 2)
- PEX11A (peroxisomal biogenesis factor 11 alpha)
- PTPN2 (protein tyrosine phosphatase non-receptor type 2)
- PTPRA (protein tyrosine phosphatase receptor type A)
- PLK3 (polo like kinase 3)
- RNMT (RNA guanine-7 methyltransferase)
- TMEM254 (transmembrane protein 254)
- CFAP410 (cilia and flagella associated protein 410)
- OPA3 (outer mitochondrial membrane lipid metabolism regulator OPA3)
- APOBEC3G (apolipoprotein B mRNA editing enzyme catalytic subunit 3G)
- MX1 (MX dynamin like GTPase 1)
- AZU1 (azurocidin 1)
- HDAC7 (histone deacetylase 7)
- MRPS12 (mitochondrial ribosomal protein S12)
- MTUS1 (microtubule associated scaffold protein 1)
- FAM149B1 (family with sequence similarity 149 member B1)
- ERAP2 (endoplasmic reticulum aminopeptidase 2)
- LOXL3 (lysyl oxidase like 3)
- CYB561 (cytochrome b561)

Decreased expression (100):
ADA2 AMT ARMC6 ASB6 B3GNT2 BTBD18 C6orf47 C9orf40 CBY1 CCDC69 CCRL2 CDKN2D CHST10 COA7 COPS7B COQ3 COX16 CRYZ CWC25 CWF19L1 DDX43 DEF6 DHDDS DHX35 DNAJC24
ECI2 ELP6 EPHX1 EXOC5 FHIT FYCO1 GSTCD GTF2F2 GTF2I H2BC9 HMGB3P1 INF2 ITFG1 KDM7A KLHDC4 KLHL21 KLHL26 LAMP5 LRRK1 LYPLA2P1 MAFB MAGEB2 MED9 METTL1 MGAT4A
MMP2 MOGS MON1B NOL6 NPFFR1 NPIPB3 NRBP1 P2RX5 PDLIM2 PPDPF PPIP5K1 PUS7L PWP2 QPCT RAB23 RHOC RNF19A RPS6KB2 SCO2 SCYL2 SIDT1 SLC22A4 SMA4 SMU1 SPOUT1
STEEP1 TAF15 TBC1D4 TBX19 TCFL5 TCTN2 TFPT TIMM10 TLR4 TMEM242 TNFRSF12A TRAF6 TRIM25 TSPOAP1 TXNL4B UTP20 VASH1 ZDHHC11 ZDHHC18 ZNF250 ZNF32 ZNF354A ZNF408 ZNF623 ZNF675
